Organism: Homo sapiens
Source: CM4AI KOLF21J CRISPRi Gene Perturbation Atlas, Harmonizome

Up-regulated genes (237):
ACKR5 ACOD1 ADNP ADRA1B AHNAK2 AMER3 AMN ANGPTL3 APOBEC3A AQP1 AQP3 ARHGAP36 ARHGAP40 ARSF ASPA B4GALNT1 BCO1 BPIFB1 BSND C11orf16 C13orf46 C17orf113 C3orf80 CABP5 CACNG1
CACTIN CAPN15 CAPN9 CATSPERG CCDC167 CCL27 CCR3 CD19 CD79A CEACAM8 CENPB CEP104 CEP295NL CFAP61 CFAP97D2 CFAP99 CFL2 CIMAP1D CLCNKB CLNS1A CLPTM1L CLSTN3 CNTN5 COL19A1 COPS7A
COX5B CPO CPSF4L CSAG3 CTXND1 CXCR6 CYP2E1 CYP4A22 DBH DLX5 DMBX1 DMRTC1B DPRX DPY30 DTNBP1 DUSP14 ECEL1 ECI2 EGR3 ENPP1 EPHB3 ERAS F2 FADD FAM153A
FAM209B FAM216B FAM228A FAM50A FOXS1 FUT3 GAB4 GBP1 GCGR GJC2 GOLGA6D GOLGA8N GPATCH11 GPR22 GPR6 GRB10 GYS2 H2BW2 HEATR3 HES6 HRG HSPBAP1 IFITM10 IFNE IGFL3
IMPDH2 IMPG2 INHBB INTU IP6K3 ITGAL KCNA2 KLF12 KLHL42 KRT222 LGSN LMOD2 LOC114841035 LOC124903317 LOC124906892 LPAR5 LRRC14 LY6G6C LY96 LYNX1 MC5R MMEL1 MND1 MRM2 MRPL16
MS4A3 MS4A4E MT1E MUC6 MYH13 MYH4 NACA2 NIFK NIM1K NLRP14 NLRX1 NNAT NOL10 NOX1 NPBWR1 NPFF NXPE2 OLAH OR13G1 OR1B1 OR6X1 OSBPL8 OTP OXGR1 P2RX2
P2RX3 PAX9 PCDHB1 PCSK7 PDE12 PDE6A PDE7B PDIA2 PGAM4 PHAX PLA2G12A PLVAP PNLIP PNMA6F PNPLA1 PON1 POSTN POTEJ PPEF2 PPP1R3A PRDX6 PREX1 PRPF18 PRSS57 PSMC5
PSTK PYHIN1 RASSF8 RCL1 RNF113B RPS12 RSAD2 RSPH6A SAMD11 SBF1 SCARA5 SDHAF2 SDHAF3 SDR16C5 SET SFTA2 SHOX2 SIAH3 SLC17A8 SLC22A24 SLC22A25 SLC25A2 SMG8 SMIM22 SMKR1
SMLR1 SPDYE11 SPEF1 SPEGNB SPEM1 SPINK9 SPRN SSTR5 SULT1E1 TAS1R1 TBC1D28 TG THEM6 THEMIS TMEM230 TMEM40 TMEM89 TNR TRPM8 TTC9B UPB1 UTP6 UTS2B VCX3A VSIR
WDR82 WFDC1 YIPF2 ZBTB2 ZBTB33 ZCCHC12 ZMYND19 ZNF441 ZNF548 ZNF556 ZNF560 ZSCAN18

Silenced gene: TMEM219
